Organism: Homo sapiens
Source: Enrichr library LINCS L1000 Chem Pert
Set type: genes differentially expressed after treatment with a drug or compound
Resource: https://clue.io/

Up-regulated or higher (78):
- ACAA2 (acetyl-CoA acyltransferase 2)
- ACKR4 (atypical chemokine receptor 4)
- ADAP1 (ArfGAP with dual PH domains 1)
- ADCYAP1 (adenylate cyclase activating polypeptide 1)
- ADH5 (alcohol dehydrogenase 5 (class III), chi polypeptide)
- ADRA2A (adrenoceptor alpha 2A)
- ADRA2B (adrenoceptor alpha 2B)
- AGFG2 (ArfGAP with FG repeats 2)
- APBA1 (amyloid beta precursor protein binding family A member 1)
- APOBEC3A (apolipoprotein B mRNA editing enzyme catalytic subunit 3A)
- APOBEC3B (apolipoprotein B mRNA editing enzyme catalytic subunit 3B)
- ARFIP1 (ARF interacting protein 1)
- ARID5B (AT-rich interaction domain 5B)
- ARIH1 (ariadne RBR E3 ubiquitin protein ligase 1)
- ATF5 (activating transcription factor 5)
- ATP5PF (ATP synthase peripheral stalk subunit F6)
- ATP6V0E1 (ATPase H+ transporting V0 subunit e1)
- BAZ2A (bromodomain adjacent to zinc finger domain 2A)
- BTBD2 (BTB domain containing 2)
- BTF3P11 (basic transcription factor 3 pseudogene 11)
- C11orf71 (chromosome 11 open reading frame 71)
- C1orf35 (chromosome 1 open reading frame 35)
- C1QL1 (complement C1q like 1)
- CALU (calumenin)
- CAPRIN1 (cell cycle associated protein 1)
- CCDC144A (coiled-coil domain containing 144A)
- CCDC59 (coiled-coil domain containing 59)
- CCKBR (cholecystokinin B receptor)
- CDC14A (cell division cycle 14A)
- CLCN4 (Cl-/H+ antiporter 4)
- CLCNKB (chloride voltage-gated channel Kb)
- CLDN15 (claudin 15)
- CREBBP (CREB binding lysine acetyltransferase)
- CRH (corticotropin releasing hormone)
- CUL5 (cullin 5)
- CYP1A2 (cytochrome P450 family 1 subfamily A member 2)
- CYTH1 (cytohesin 1)
- DPH2 (diphthamide biosynthesis 2)
- DPM2 (dolichyl-phosphate mannosyltransferase subunit 2, regulatory)
- DPT (dermatopontin)
- ECHDC2 (enoyl-CoA hydratase domain containing 2)
- EHD2 (EH domain containing 2)
- EIF3A (eukaryotic translation initiation factor 3 subunit A)
- EPS15 (epidermal growth factor receptor pathway substrate 15)
- ERG28 (ergosterol biosynthesis 28 homolog)
- ETF1 (eukaryotic translation termination factor 1)
- ETV2 (ETS variant transcription factor 2)
- FLT1 (fms related receptor tyrosine kinase 1)
- FRZB (frizzled related protein)
- GLI2 (GLI family zinc finger 2)
- GLUL (glutamate-ammonia ligase)
- GNAI3 (G protein subunit alpha i3)
- HERC5 (HECT and RLD domain containing E3 ubiquitin protein ligase 5)
- IL16 (interleukin 16)
- ING1 (inhibitor of growth family member 1)
- ITPR1 (inositol 1,4,5-trisphosphate receptor type 1)
- LDB1 (LIM domain binding 1)
- LGI1 (leucine rich glioma inactivated 1)
- NPHP4 (nephrocystin 4)
- NPRL3 (NPR3 like, GATOR1 complex subunit)
- PARM1 (prostate androgen-regulated mucin-like protein 1)
- PATJ (PATJ crumbs cell polarity complex component)
- PCGF2 (polycomb group ring finger 2)
- PHGDH (phosphoglycerate dehydrogenase)
- PLS1 (plastin 1)
- PPFIBP2 (PPFIB scaffold protein 2)
- PRCP (prolylcarboxypeptidase)
- SLC5A6 (solute carrier family 5 member 6)
- SORBS3 (sorbin and SH3 domain containing 3)
- TATDN2 (TatD DNase domain containing 2)
- TIPARP (TCDD inducible poly(ADP-ribose) polymerase)
- TJP1 (tight junction protein 1)
- TRIM13 (tripartite motif containing 13)
- USP14 (ubiquitin specific peptidase 14)
- WNT7A (Wnt family member 7A)
- WSB1 (WD repeat and SOCS box containing 1)
- WSB2 (WD repeat and SOCS box containing 2)
- ZNF451 (zinc finger protein 451)

Down-regulated or lower (104):
ABCA5 ABCA6 ACOT13 ACYP2 ADGRE3 AGPAT1 AGPAT4 AKT1 ALOX12 ALX3 ANKRA2 ANO2 AOX1 AQP1 ARHGAP35 ARL3 ARMH3 ASPH ASPHD1 ATP2C1 ATP6V1D BGN BHLHE40 BTC CALY
CAMK2G CAPZB CARMIL1 CD164 CD320 CD8B CDHR1 CDKN2D CEP135 CFLAR CIAO3 CLDN7 CMAS COL6A2 CROCC CYP3A43 DDX27 DNASE1L1 EED EIF4EBP1 ERLIN1 ESS2 FERMT2 GADD45A GAPDH
GMPPA GOLGA2 GYS1 H3C11 HAL ICAM1 IPO9 KCNA6 KCNK5 LAMB4 LST1 MELK MVB12B MYL9 NALF2 NOSIP NPC1 NR3C1 NTRK2 PLXDC1 PLXNA1 PMAIP1 PODXL PPP1R15A PPWD1
PROS1 PSME2 RFPL2 RFX5 RNASEH2A RPL18 SH3BP5 SIKE1 SLC22A1 SLC29A1 SLC30A10 SLC38A6 SLC3A2 SNAPC3 SNCA SOD2 SPINK2 SPPL2B SQLE SRC SSTR3 TGFBR2 XBP1 ZNF862 ZNHIT1
ZP2 ZRSR2 ZSCAN18 ZSCAN2

Gene list: CPC015 A549 24H-hydrocortisone-10.0
